Idarubicin (hydrochloride)_HepG2/C3A
Homo sapiens, Harmonizome dataset Tahoe Therapeutics Tahoe 100M Perturbation Atlas

Idarubicin (hydrochloride) perturbation in HepG2/C3A cell line (Tahoe Therapeutics)

Set type: drug perturbation
Association: gene-drug perturbation associations by differential expression of gene following drug perturbation
Measurement: gene expression by RNA-seq

Increased expression (100):
SERPINA1 GAPDH MT2A TNS1 RPS6 SVIL PCBP2 FTH1 BHLHE40 PRAG1 EEF1A1 NDRG1 RPS2 CRY1 MYADM NEDD9 FOSB PGAM4 FAM13A TGFBI BNIP3 PPP1R15A EZR FBXO42 NUP58
ANKZF1 SYNE2 FOS TNIP1 PER2 VIM JMY GOLGA4 HNRNPA1 TANC2 RPL4 BAZ2A DDIT4 SOS1 NFE2L1 PNN RUNX1 SLC7A5 CCNL1 ATF3 DHFR TMF1 RPL3 CCN2 NCOR2
NGLY1 HEG1 STC2 BRD2 SUPT5H GPRC5A HSPG2 BCLAF1 ELL TXNRD1 ATP2B1 CD55 SERPINE1 RPL5 LMCD1 RNF24 SOX9 ARHGAP21 LARS1 ACBD3 RAB6A SRRM1 LUC7L3 CEP290 BRD4
CDC42BPB PHLDA1 RASA2 STK35 KALRN MXRA7 EGFR CD44 AKAP13 PITPNC1 SF1 IL4R GPT2 CCND1 GIGYF2 TPM3 EFNA5 EIF4G1 PTPRH AAK1 BSDC1 PML SET ANGPTL2 MSN

Decreased expression (100):
APOB, FN1, GPC3, FNDC3B, RERE, LRMDA, ERRFI1, GPC6, SLC38A2, PLCB1, PEG3, ACSL4, NPAS2, TPT1, EHBP1, C3, ITGB1, GMDS, DLC1, ATXN1, MDM2, CP, AHSG, SCD, RPS24,
PTPRM, ROBO1, FBF1, HSP90B1, PDLIM5, RNF213, MAGI2, ZBTB20, ENO1, EML4, EXT1, TFPI, SAMD4A, ASPH, DST, MKLN1, SOX5, SDC4, SPTBN1, EPS8, TMEM123, PHF3, FMNL2, INTS6, GBE1,
IGFBP1, ITGA2, VCL, TRIM26, NKD1, MAN1A1, TF, PLOD2, SESTD1, STAU1, ITIH2, GNAS, HSPA5, LPP, MSI2, ACSL3, RPL23, DDX5, HSPD1, PTPRK, LDHA, GK, GNB1, PLIN2, NEDD4L,
MAP4K3, PTCHD4, SOD2, ZHX2, IGF2, KIF21A, ZMYND8, TFRC, DHRS3, TM4SF1, AGO2, APOA2, MAML2, IGF1R, ATP1B1, A2M, CTSB, AGAP1, UBR4, RDX, APOE, VPS54, FTL, HNRNPA2B1, PRKCA
